Gene set: SHISA5
Species: Homo sapiens
Database: Harmonizome dataset CM4AI KOLF21J CRISPRi Gene Perturbation Atlas
Description: shisa family member 5. This gene encodes a member of the shisa family. The encoded protein is localized to the endoplasmic reticulum, and together with p53 induces apoptosis in a caspase-dependent manner. Alternative splicing results in multiple transcript variants. [provided by RefSeq, Jan 2013] (NCBI Entrez Gene Database, 51246)
Set type: gene perturbation
Association: gene-gene perturbation associations by differential expression of gene A following perturbation of gene B
Measurement: gene expression by RNA-seq

Increased expression (304):
SEMG1, GUCY2F, GLP2R, PFN4, GIPC3, COL20A1, AGR2, ZNF404, LY96, ITGA10, PHOSPHO1, IL40, CFAP206, TMEM74B, FCMR, LOXHD1, H2BW2, PRH2, OPRM1, C1orf105, LY6G6C, SOX21, GIP, SLC44A4, FAM167A,
GJB6, MEIS1, UNC13D, SERPINB5, RAMP3, CHTF8, SPHK1, OVCH2, NPR3, LDHC, DHRS9, GAD2, PFKFB1, BTBD16, PTPRB, LEP, EMCN, PTPRH, IRX5, SDSL, HTR4, TMPRSS15, TMPRSS13, OR2L5, NNMT,
PTPN7, C6orf118, C1QTNF9, PPP1R36, TBX5, ICAM2, MAP1LC3C, FCGR2A, IDO2, CATSPER3, AZU1, SLC38A11, OR2AT4, CCR9, GPR52, MAP3K7CL, UCP3, SACK1C, GOT1L1, KCNJ5, GRHL3, NOTO, LRG1, CCL5, SKOR1,
OR10A2, IZUMO3, MS4A4E, NXPH4, TRIM15, PDYN, FAM180A, CHRND, CLEC19A, TUBB1, GYPB, MFAP5, ELF4, TCP11, UPK3B, ADAT3, S100A1, SRL, SPINK13, HNF4A, CD69, LCN12, LURAP1L, GPR21, MYBPHL,
HCRTR2, NRROS, POSTN, CYP4F12, SRMS, PTGER1, ATP13A4, C11orf16, SIAH3, KLK11, ANGPTL8, ZFP92, LY6S, SIRPG, TBX1, PTPN22, SLC22A24, HELT, STING1, SLC6A13, C2CD4A, PCDHGA7, EVPLL, ALOXE3, ANP32D,
CCL17, RRH, IL9R, TPPP2, SLC17A3, ZPBP, GJC2, SLC36A2, GOLGA8N, DMRTB1, MYMK, SPAAR, LRRN4, CFAP299, PLA2G2E, CLEC9A, AGAP2, SEL1L2, TRIM7, RIBC1, DNAAF6, ORM2, SLC25A34, ITGAD, PTH1R,
CD84, TBC1D28, IL16, ACSM1, OR13A1, TSPAN32, DES, DYNAP, DCAF12L2, ACKR3, GDF6, ABCA10, CDKN2A, LAMP3, CELA2A, ARHGAP15, STARD6, CARNS1, FADS6, ARMC12, TUBA4B, SYT15, CCDC154, ACER1, ANKRD63,
PNLIPRP3, RTBDN, LCN9, UGT2B17, GOLGA6A, GBP3, CRYBB3, AQP3, RHCG, GCSAM, TTR, MYEOV, TMIGD1, CTAGE15, OTC, SERPINB11, C10orf71, RPGRIP1, ZNF70, PRICKLE3, RBPMS2, BFAR, TRIP6, KARS1, CFAP276,
SEMA3B, CCDC51, RHBDL3, ZSCAN22, INHBA, DNAH1, ZNF582, GPR82, TMEM233, PCP4L1, SFRP4, CALHM6, AKAP14, CCN2, SCRN2, DENND3, GDAP1, UNC13C, LATS2, RIT1, DTX3, PTPN11, PIGC, ZNF19, RABL2B,
CENPB, ATXN7L3B, FGD1, CYP27C1, FRY, CIB2, PCDHGC3, NAT16, RAB5C, XPO7, TXN, CHPF, ANAPC2, PAQR6, MAK, ZNF565, CRYBG2, CCHCR1, PFAS, ERP29, FIGNL2, KCNH7, TXK, SNRNP40, FBXO5,
PRKCZ, TTC4, NETO2, TMEM190, HSPG2, LTBP2, CHRNG, ATMIN, OSGIN1, NTAN1, SUPT6H, PLPP1, GATD3, MOXD1, STIL, RFX5, ZNHIT1, POLE, ZSCAN1, GMFB, ZCCHC24, FN3KRP, NGRN, HSBP1, PURG,
TXNDC9, GNPDA1, GNPTG, COX8A, ESYT2, SLBP, CORO7, FCGRT, LOC124903233, UTP23, DNMT1, CMC4, ZNF461, ANXA5, CISD2, AGPAT5, GET3, DDX18, CNOT8, ZNF256, ATP6V1D, RPS25, CALM3, PCP4, SF3A1,
MFSD2A, IL17RE, NAP1L4, ZNF140

Decreased expression (122):
EFNA1, ARHGEF25, LOX, HCK, KLHL34, CAPN11, PPBP, FZD9, TUBA3D, SLITRK1, ETV2, DEFB134, FXYD2, HLA-DPA1, LGALS9, UQCRHL, GREM2, CA9, KCNRG, KCNJ10, CIMIP2C, CPA2, CAGE1, DNAAF19, NIBAN3,
CNGB3, PLAAT4, FLACC1, MEPE, SVOP, ACP4, ALG10B, MEOX2, COL17A1, PGAP1, UBE2W, TMEM39A, KCTD19, SLC5A4, TMEM131, HABP4, CSNK1G3, ZGPAT, ACCS, LMO2, NIPA1, SLC66A3, RAD54B, LINC02983, ELAVL2,
SRCIN1, USP13, NRF1, GRB10, TRAPPC6A, CACNB1, ZNF189, PPP4R1, DNAJB7, CLOCK, ZNF529, CEP164, FAM78A, ANG, IPPK, ZNF442, SSPN, DNASE2, ARL2, CORT, BGN, EHMT1, TMED2, PLEKHH3, PTCHD4,
JADE2, MAST1, MAMDC2, UBA3, BAZ1A, IGSF21, UBR3, H3C7, KAT6A, CA12, PIK3C2A, CEP15, RPL27A, C8orf88, KCNV2, TECPR1, NUP188, CERS2, WDR49, FBXO2, CHFR, CSTF2T, TBC1D20, AASDH, BTAF1,
SLC19A3, KCNMB2, PAK1, RIOX1, TUBGCP5, MLST8, INPP5A, SPIN2A, CDHR1, C5orf63, PIN4, ACADS, EOLA2, TUB, SLC41A2, ARL5A, CD44, CACNA1A, ECHDC3, KCNS3, RNF122, RNASEH2B
